Gene set: Sulfisoxazole_HS-578T
Species: Homo sapiens
Database: Harmonizome dataset Tahoe Therapeutics Tahoe 100M Perturbation Atlas
Description: Sulfisoxazole perturbation in HS-578T cell line (Tahoe Therapeutics)
Set type: drug perturbation
Association: gene-drug perturbation associations by differential expression of gene following drug perturbation
Measurement: gene expression by RNA-seq

Increased expression (100):
COL6A3, SERPINE1, MYH9, FTH1, INHBA, PLEC, TGFBI, ITGA2, CALR, CXCL8, EEF2, SPOCK1, PLOD2, VEGFA, ELL2, MACF1, TM4SF1, ERRFI1, ST3GAL1, JARID2, HSP90AB1, STC1, HIVEP2, SDC2, HLA-A,
MYO10, HIPK2, NPM1, AKAP12, ITGA5, PPP1R15A, COL7A1, KMT2C, ATP13A3, COL3A1, NALF1, UBR5, PRRC2C, MAP4K4, RBM39, ASAP1, ERO1A, TNIP1, SPTBN1, BHLHE40, HLA-B, NFE2L1, ENO1, FMNL2, DCBLD2,
NAV2, UGCG, CALM2, RPS2, IGF2BP2, RPS12, CTNNA1, TMEM158, ESYT2, P4HA1, TNFAIP3, ANGPTL4, ETS1, ASPH, PTMA, KLF7, TNFRSF10B, ANXA1, MED13L, MYO1B, HNRNPDL, TMF1, DSPP, DOCK5, HSPA8,
COL4A1, ITGB1, VMP1, AMPD3, RPL11, RPL26, ADM, SLC39A14, SP100, TMSB4X, ZNF292, FLNB, JAK1, RASA2, OPTN, RPS18, COL6A2, MMAB, RPL4, CCNY, HNRNPA1, RPS6, TPM3, IGFBP7, SFTPA2

Decreased expression (100):
GAPDH FN1 PSD3 IGFBP3 HSPA5 ZBTB20 MT2A SEMA5A FBN1 TRPS1 LDHA VIM CDH13 NDRG1 CLIC4 ADAMTS6 MAP1B KCNMA1 PRELID2 MAGI2 AHNAK GLIS3 ACTG1 TMSB10 DPYD
PDE4D ZCCHC7 PALLD TPM4 PDLIM5 FTL SUPT3H WASF2 COL1A1 MAML2 LMAN1 SLC24A3 PDIA3 TRIO EHD2 CYB5R3 ROBO1 POSTN CAV1 PHLDA1 MAP4 BNC2 VPS13B MBNL1 TMEM263
TAPBP CALD1 UBC TENM3 SBF2 RIGI RAB2A VDAC1 NABP1 RBMS3 PDE3A PRR16 ADAM12 RNF220 IARS1 PAPPA PPP3CC SMC4 DPYSL3 UGDH MT1X ZEB2 LOC112694756 TENM1 F3
FBXL7 NBEAL1 ZFPM2 SMYD3 GOLGB1 MRPS6 PFKFB4 CANX SPDYA EBF1 COPB1 NCOA2 ALCAM ARID1B EXOC4 RSRC1 NAV1 NREP FOXP1 ADAMTS16 FRMD4A SULF1 SEC31A LPP NRP1
